CPC012 VCAP 24H-BRD-A20697603-10.0
Homo sapiens, Enrichr library LINCS L1000 Chem Pert

Set type: genes differentially expressed after treatment with a drug or compound
Resource: https://clue.io/

Up-regulated or higher (150):
XPNPEP2, MELK, UBE3B, ZNF586, SMC1A, HLF, AURKA, ANP32A, CAV1, CTTN, GHR, ANXA11, RITA1, BAP1, AKAP8L, EZH1, KAT7, CATSPERG, IQCH, AHNAK, ERLIN1, PLS1, LYRM1, MPC2, ZFAND5,
PWP1, HLTF, FAM53B, CRKL, POLG2, TOMM70, HDC, AIMP2, KCNJ12, AASS, LRRC14, CALU, FAM168B, ST3GAL6, GLI2, PTK2B, SOX11, UBQLN2, CYP4F11, CASP1, CCND1, HIGD1B, BSPRY, CXCL9, PNKP,
COL19A1, SPDL1, REEP4, GDF10, CAPRIN1, POU5F1P4, HEBP1, CHRM5, PKP3, CENPC, DRAM1, PNLIPRP2, NR2F6, KIF25, CAPZA2, CLDN8, GLP2R, ATP5MJ, HEMK1, DNAI2, ECHS1, NPM1, POLD4, TANC2, CHMP1B,
DYNC1LI1, HFE, WASHC3, PPIB, LOXL2, SPACA9, NPEPL1, SH3BP5, MPIG6B, CYLD, COL11A2, NPR2, GOLGA1, RREB1, ITGB3, KLHL21, HSPH1, LOXL1, CYP2U1, VWA7, PKLR, CD52, PTPN13, CACNG5, LSM14A,
ITGB3BP, PMP22, SYNGR3, CREB1, PHGDH, EPS8, DDX28, ATP2B2, ANKRA2, STK10, NR0B1, FNBP1, TIMP2, HHEX, CCDC144A, PRY, NR0B2, KHDRBS3, ASCC1, RPA1, PNMA2, GAPDH, HSP90B1, FOSL2, EDEM3,
PMPCA, CDHR1, AMZ2, ARHGEF3, PPID, APPBP2, HADHA, EML3, TCP11L1, ISL1, CNMD, ASIC2, CHMP6, ETV2, KATNB1, CACNA1B, NOX4, NREP, DVL1, DICER1, EN2, NPBWR2, DPYSL3, HNF4G, APOE

Down-regulated or lower (186):
ABCA12, ABCC1, ABHD5, ABI2, ACO2, ACOT7, ACOX1, ACSBG1, ACSL3, ACSL5, ACTB, ACTL8, ADAMTS6, ADORA3, AFF1, AGGF1, AGXT, AKT1, ALDH1B1, ALDH6A1, ALDOA, AMD1, AMH, ANAPC5, ANXA2P3,
APAF1, APBA2, APOE, AQP4, ARFGEF1, ARHGAP25, ARHGDIB, ARMH3, ARPC3, ART3, ASB1, ASPN, ASS1, ATP2A3, ATP5PF, ATP6V0C, ATXN2L, BAD, BAX, BCAR3, BCAT1, BID, BLK, BLOC1S1, BRD3,
C19orf53, C2CD2, CABIN1, CAMKK2, CAPNS1, CASP2, CBLB, CCNH, CD14, CD33, CD4, CDC14A, CDC25A, CDC42BPA, CDKL5, CDKN1A, CDKN2D, CDR1, CETN3, CHAD, CHCHD7, CHI3L1, CHIC2, CHKB, CHL1,
CLEC1B, CLIC4, CLN3, CLUL1, CMA1, CMPK1, CNGB1, CNOT4, COPB2, CPNE3, CRYAB, CSNK1G1, CSTF1, CTNNA1, DAXX, DDO, DDR1, DDR2, DEPP1, DICER1, DKC1, DNM2, DOCK9, DOK1, DOT1L,
DSP, DUSP3, DYRK4, ELAVL1, EML3, ERBB2, EVA1B, FADS3, FAM86B1, FBN1, FBN2, FBXO11, FEN1, FETUB, FGB, FGF2, FLJ11292, FN3K, FUT2, GATA3, GDNF, GFRA3, GGNBP2, GJD2, GLRA2,
GPER1, GPR161, GPRC5B, GRB10, GRB14, GRK3, GUK1, GYS1, HAND2, HESX1, HNRNPL, HPN, HR44, ID2, IFRD2, IGSF3, IKBKB, ILRUN, INTS3, JADE2, KCNJ13, KEAP1, KIT, KYAT3, LINC01565,
LSR, MAPKAPK2, MINDY2, MPC1, MTCL1, MYL9, NIBAN1, NRIP1, NRXN3, NUP210, NUS1P3, OXCT1, PIK3R3, PPP1CA, PROS1, PSME1, PTK2, PTPRF, RECK, SCARB1, SHB, SLC25A46, SMNDC1, TARBP1, TIMM17B,
TMEM259, TNFRSF21, TOX4, TPD52L2, TRIB1, UBE3C, ZC2HC1C, ZMYM2, ZSCAN12, ZSCAN16, ZZEF1
